Influence Of Spt4 Deletion On Expression In Yeasts (Biological Repeat 1) GSE33497
Homo sapiens, Enrichr library HDSigDB Human 2021

Study: GSE33497
Set type: gene signatures collected for Huntington's disease research
Resource: https://www.hdinhd.org/

Genes (426):
LIPT2 SLC7A10 XPNPEP1 LUC7L2 DPAGT1 CTU2 TOP1MT COQ9 RHOB SCFD1 AIMP1 GNA15 LUC7L GSK3A PFKFB1 PSMD9 PRKAR2B HTATSF1 TAMM41 SORD PEX5L PDCD5 SIRT1 PFDN4 RMND5B
GNA13 SMARCA1 YTHDF2 TOP1 TRIP13 CLPX PGM1 EIF1B RMND5A EIF2S1 ATG2B PRKACA PRELID3A GOLPH3L NOB1 SLC2A14 TCP11L2 ZNF836 EXOSC5 ANAPC1 CNOT6L AP2A2 PCSK9 VDAC2 HORMAD1
PDPK1 TCP11 CLCN5 DHX16 IPO9 TUFM IMPACT LETM2 SLC7A5 PPP2R2C EXOSC1 SLC29A2 CORO1A QPRT GYS1 PPID CLTC HSPA9 PSMD6 EMC1 NAF1 VAMP7 NAA15 ATG3 RPL32
SLC16A6 TPT1 STX2 TMED10 TCP1 SPTLC1 DDI1 CORO6 H2AC21 SLC29A3 GNAO1 NUP155 MRPS9 STX18 GOLPH3 PGM5 RPL35A SLC16A13 CNBP ZMPSTE24 NXF1 PRKAR2A ENO2 COPZ1 KDELR2
H2AJ NCBP1 FDFT1 SLC7A13 SLC25A16 ZFAND1 AP1G1 GCK GNA14 TAF12 RBX1 COX6A2 RAD54L PIP5K1A COX6A1 PPME1 CTH TOMM40L CHAC2 UBE2D1 CSTF3 TOMM40 MPC1 PRPF31 BUB1B
ATP2B4 KDELR1 CCDC47 RABAC1 PPP2R2B FKBP2 IDH3A CHCHD2 SLC3A1 CYB5R1 RPS29 UQCRFS1 RPS10 RPLP2 LCMT1 GLUD2 D2HGDH SLC16A10 AKR1A1 SLC7A7 SLC16A11 AKR1E2 MINPP1 SEC23B HECTD2
AP2A1 SRXN1 POR TST GNAI2 RPL3L SLC16A7 RPS27A NMT1 ENO1 TMBIM1 PFKFB4 RPL37A TTC39A TIA1 THUMPD1 SQLE GALT TRIT1 PGM2 CHAC1 SLC16A3 TTC39C RHOA SLC66A1
UBXN7 DUT SGK2 GTF2F2 MRS2 PGM2L1 LPGAT1 RBM19 LYRM4 EIF2D IMPA2 FBP2 CRLS1 PICALM RPS14 GPATCH11 PRKACB UGP2 SLC7A11 SLC7A9 TANGO2 SDHA TMF1 PPP3R2 PFKFB3
SLC16A12 ACOD1 SLC47A1 GLUD1 MPST RPLP1 PPP3R1 CNOT6 CPT2 SLC36A1 EMC2 CTDNEP1 XPNPEP2 FBP1 CEPT1 EEF1A2 LETM1 MRPL17 SORT1 DIS3 FA2H STX1A TCP11X2 HIKESHI CLCN3
DDX55 CDYL FAF1 DDX46 TNPO1 VDAC1 GAPDH MUS81 GNA11 HAAO AP3B1 GYS2 NAA16 PEX5 EIF4A1 BCAT1 RHOC ZCCHC13 SDHAF2 HK1 PEX2 ALAD CILK1 TMBIM4 AP3B2
METAP2 RPL27 BUB1 POMT2 PCNA CSNK2B CHCHD10 SLC29A4 LIAS TIPRL MPC2 SLC26A11 ATP7A SLC29A1 NAA25 ARCN1 DHRSX CCNH EPRS1 RTN4IP1 H2AC20 TPT1P8 ADCK2 BCAT2 IMPA1
MAEA KDELR3 HORMAD2 RPS21 WDR45B LCLAT1 PPP2R2D NXF3 GSK3B CHD2 RDH12 SLC47A2 NAE1 YWHAE PEMT BCKDK SELENOI SRP72 SNAP91 GNA12 ABT1 STXBP1 SLC16A5 GCN1 HDAC1
ORC2 GDPD3 GALE DDI2 MCCC1 GAPDHS RPL37AP8 RAB5B STX1B NPC1L1 AGPAT1 LPIN3 SEC23A CORO2A SMC6 CRAT RAD51 TCP11L1 SORL1 USP14 SRP68 SIL1 SLC39A7 STXBP3 CHCHD2P9
SEC14L2 RPL36A STX4 PRELID3B SMARCA5 STXBP2 COPZ2 UBE2H TRAPPC5 UQCRFS1P1 SLC7A8 RPL34 RPEL1 ABCF3 TMED4 PUDP CDYL2 ZNF841 VAPB COPB2 SDS PGLS CHD1 TNPO2 VDAC3
CORO1C HACL1 SEC14L5 GNAQ ATP2B2 CHAT NMT2 RRM1 VAPA NPC1 GALK2 CDC73 PFKFB2 RFX2 H2AC8 AGPAT2 FAF2 TMED9 SLC5A5 HEATR5B ABCB10 ARFGEF2 H2AC4 RAB5A CDC25A
PIP4K2C GDPD1 RPL37 SLC25A21 RPL29 SDSL SLC7A6 HMCES PRKAR1B DCAF7 HAGHL CHPT1 RPL6 MED31 STX3 SLC25A15 ZNF267 PTRH1 ALG8 TOMM70 SDHC PEPD PPP2R2A SLC39A13 ATP6V1H
PTPA ATP7B RPE PDPK2P GTF2H3 ESD WIPI1 XRN2 RPL3 EIF1 COQ4 GNAL NUTF2 AP1G2 AQP3 SLC16A2 RPL9 RACK1 COX19 XPC ARFGEF1 CRY2 HAGH ZPR1 RPL36AL
SLC2A3
